# CPC006 HT29 24H-bi 2536-10.0

Organism: Homo sapiens
Source: Enrichr library LINCS L1000 Chem Pert
Set type: genes differentially expressed after treatment with a drug or compound
Resource: https://clue.io/

Up-regulated or higher (211):
HSPH1, ABI2, ARID1A, CAPN9, ZKSCAN5, GJB5, P4HA2, IFT122, DYSF, XK, CACNA1F, NOSIP, ITIH4, ZNF783, NRF1, HTR5A, NOX1, DKC1, TJP1, CAPG, ULBP1, ERBB3, ARL8B, COL6A3, PPID,
PPP3CB, CEP68, TLCD3A, ACTR1A, SLC35B1, DNMT3L, A4GALT, ODR4, AKR1C2, RSU1, TWF2, IDUA, ZNF821, KLK3, DDX31, PRKCQ, LDB1, ENDOU, CDKN2A, BCL7C, CDK13, EPOR, CCND2, PMM2, PTPN21,
ATXN2L, FOSL2, DSTNP2, GK, CNOT8, MPIG6B, BHMT2, IGFBP6, COL18A1, STX1A, KAZALD1, GHR, ACAP1, DHX15, EDEM3, SZRD1, AIRIM, PUDP, DYRK2, CDC14A, APOC4, DHRS7, RAD50, AICDA, P4HTM,
ACOX1, LOXL2, CCHCR1, GTF2H3, NOX4, EPS8L1, CASP1, TRAP1, ATP13A1, ALDH1L1, NPHP4, TAF1A, NBR1, CEP104, PLXDC1, CALD1, TM9SF3, ASGR2, ITGB5, TAF4, PDHX, NRTN, CSF2RA, FMO3, TMEM50B,
H2BC4, CXCL5, VCAM1, IFT81, NOTCH1, CAPN10, NEU2, RASGRP2, C11orf71, BFSP2, THAP1, SMG7-AS1, ATP6V0A2, ALOX5AP, MOG, NPHS1, KRT5, MIA2, ANKRA2, MEIS3P1, ACO2, EI24, GPC1, CLCN7, HUS1,
NRSN2, AASS, NPTN, TLL2, CCDC59, CYP2C9, FAM53C, ASH1L, GSTA3, CLU, CACNA1D, INPP5D, MTCL2, VWA7, C2CD2L, RFPL2, SLC19A4P, HSPA1L, GNAI2, PKLR, C1QB, AP1S1, CREB1, MBNL2, GP6,
BRCA2, ZNF91, GALNT3, IFNGR1, GNA11, CCDC6, KIAA0753, CRISP1, THAP12, APOE, ELP3, ABI3BP, BAX, PLXNA1, SKP1, FAH, CALU, APPBP2, BIRC2, APOA1, ACOX3, DCAF11, KDM5B, DKFZP434A062, ETV2,
CDC14B, CALM1, PLP1, C1orf116, ATP6V0C, PNP, INKA2, KLHL26, CFH, RETREG2, ARHGEF5, APIP, B9D2, F10, CDS2, TAX1BP1, ARHGEF6, ZNHIT2, ACAT2, CUTC, ABR, ARMC1, ARF3, CD2BP2, GUCY1B1,
CSF2, ELF5, ZNF83, HIGD1B, CRCT1, CYP2R1, NCR3, CCDC90B, C1QA, DNASE1L2, H4C3

Down-regulated or lower (191):
COBLL1, EML3, ITGA6, EIF2B1, GBP1, PIN1, ATXN7L1, EFHD1, CAPZB, JADE2, AKTIP, CEP57, HBB, CAPN3, CDV3, CLIC3, DNM1, CYB561D2, DHRS2, DPP6, AKR1C1, APEH, ELF4, EXTL3, ABHD2,
GABRE, TAF1, INTS15, TIMM9, NIPSNAP2, CEP135, ATRX, CCDC68, GUF1, HFE, ADAM5, NR5A2, COPB2, PRR15L, GPATCH1, BICD2, SH3BP5, LPGAT1, NELFB, ACTR5, BBIP1, CREBZF, DTNA, RPL39L, FCN2,
FLNB, STAT5B, GRIN1, GATA3, FGFR2, ATP6V1D, FBLN2, FEV, MSH6, ARL6IP1, IQGAP1, ATG4B, FBN1, CRK, CTAG2, ALX3, BLK, ATP2A3, VPS72, CMAHP, RBM48, GNG11, SNHG20, CIAPIN1, ARSJ,
CYP1A1, LBR, GDF5, ANKLE2, MEF2C, CALM1, ARHGEF4, ADCY2, BAHCC1, MTCL1, ELK4, CTTN, HAVCR1, F2R, ARHGAP15, DICER1, CPSF7, GPAA1, EXOSC4, APOBR, ZDHHC6, CHL1, ATXN3, SMNDC1, TNF,
NOS3, JMJD6, AOX1, DRC4, SYPL1, GAS2, DEGS1, FAM149B1, ATP2C1, GRM4, AMIGO2, MRPL19, PCM1, ARF1, FBXO9, FASLG, HAUS5, DDR1, ASMT, IKBKB, CLCNKB, CEMP1, NUP133, HTRA1, DPF2,
CBS, WNT6, CCNT2, TACC2, DSP, PLCB3, FXYD6, GRIA3, ADAM12, CDK5RAP3, ACOT7, ASAH1, AP1M2, ARHGAP33, FMO2, MACF1, LZTS1, COL4A6, EFHC1, CHKB, RFX5, EIF4A1, FTCD, TMEM242, HNRNPH2,
TSPAN4, B4GALT4, PRR5, RETREG1, ACTN4, AKR7A3, CD6, CDC14A, CLK4, NRAS, ADM, PTPRK, THAP11, CAPN2, SHLD2, CISD1, HLA-DPA1, MISP, UBE3C, GALNT1, ADGRE3, KDELR2, FKBP1A, ABHD17A, DHX29,
CDX1, POLG2, RBM6, MVB12B, TSPAN3, ATP2B1, PLA2G4A, DGKA, CABIN1, ITGBL1, MROH9, CCDC15, CRISP3, C9, ACTL7A, NIPSNAP1
